# Genes Down-Regulated In Expression In The Heart Of Mbnl1 KO Myotonic Dystrophy Mice GSE39911

Organism: Mus musculus
Source: Enrichr library HDSigDB Mouse 2021
Set type: gene signatures collected for Huntington's disease research
Resource: https://www.hdinhd.org/

Genes (223):
Ccdc14, Col12a1, Nrp2, Tns3, Clcn6, Pcdhgc4, Smtnl1, Dusp26, Casq1, Togaram2, Pcdhga3, Bcl6, Slc12a9, Pcdhgb5, Vsnl1, Gck, Gad1, Ppip5k1, Panx2, Clstn2, Prkab2, Pcdhga9, Cacnb1, Kif3c, Plec,
Kcnv2, Mapt, Trappc14, Acta1, Opcml, Slc25a37, Sfi1, Sun2, Tdo2, Cyfip1, Pde1b, Clec18a, Mmp16, Armc7, Tnip1, Fasn, Tep1, Mpz, Pcdhgb1, Slc30a10, Map2, Pde3b, Frmd6, Lta4h, Acaca,
Ankrd16, Itsn2, Sh2b2, Myoz1, Kcna2, Uggt2, Ksr1, Serpinb2, Cntnap1, Numa1, Pcdhga7, Acot7, Fam193b, Gpr17, Sik1, Efr3b, Add2, Cdan1, Scube3, Pcdhga12, Gzmn, Gpd2, Mmp9, Asgr2, Rnf152,
Col11a2, Coq8a, Ppp1r27, Cc2d1b, Aatk, Zc3h18, Rgs17, Bmpr1b, Map1b, Myh10, Sh3pxd2a, Gatm, Capn15, Xpo6, Slc9a4, Myh14, Calca, Dlx1, Ica1l, Slc22a14, Auts2, Tbx20, Mafa, Atxn7l2, Brpf3,
Gys2, Otud7b, Prelp, Tnnt3, Pcdhga1, Kctd15, Barx2, Pcdh15, Kcnk7, Mink1, Gprasp1, Utp25, Smyd5, Akap12, Adam5, Dhdh, Hspa12a, Ctr9, Mdn1, Clcn1, Rubcn, Heatr6, Myo18a, Zbtb4, Slc12a6,
Cnst, Sowaha, Pcdhga8, Ubtd2, Slit1, Mmel1, Coro6, Traf3, Nrxn1, Ttc22, Mecr, Myh9, Plcxd3, Pcdhgc5, Parp8, Pcdhgb7, Synrg, Col4a2, Nefl, Ankib1, Snx32, Slc25a42, Pcdhga11, Pou6f1, Nacc2,
Gsg1, Tnpo2, Appl2, Slc46a2, Cntln, Cdh10, Hpca, Mybpc2, Kcnk4, Arhgap36, Wnt16, Rest, Ano5, Mrtfa, Coro2a, Syne2, Slc38a5, Gprin3, Mlxipl, Plxnd1, Golga7b, Ganc, Esyt1, Cd46, Tmem268,
Tln1, Espn, Khnyn, Whamm, Chrnb1, Gabre, Sox30, Ankrd23, Slc9a2, Mapk15, Bcorl1, Map3k7, Ssr1, Tmem45b, Prkcg, Golga4, Septin11, Exd1, Rab36, Cnot12, Ptgds, Pcdhga4, Odad4, Plppr4, Nktr,
Lrrc24, Mbnl1, Slc9a3, Errfi1, Fbxo45, Dlk1, Scarf2, Disp2, Avil, Serpind1, Jph4, Igfbp5, Cd226, Zfhx4, Epb41l2, Trpm3, Pcdhga10, Dnase1, Scn1b, Pck1, Myo10, Srgap2, Nuak1

Study: GSE39911
